Organism: Homo sapiens
Source: Harmonizome dataset Carcinogenome Chemical Perturbation Carcinogenicity Signatures
Set type: small molecule perturbation
Association: gene-small molecule perturbation associations by differential expression of gene following small molecule perturbation
Measurement: gene expression by L1000 assay

Increased expression (40):
PPARG, ST3GAL5, CHMP6, MAP7, SYNE2, STIMATE, RRS1, VAT1, CIAO3, E2F2, RPS6KA1, NFATC4, PSMB8, HERC6, ABCC5, INPP4B, CRTAP, EPHB2, RPL39L, MOK, HLA-DRA, GPER1, GATA2, KLHL9, ABCB6,
LCN2, SRC, PCK2, KCNK1, NFIL3, NR1H2, MAPKAPK5, TOLLIP, ATG3, KCTD15, SIRT3, RHBG, MTERF3, ABHD6, FGF16

Decreased expression (27):
PCNA, CCNB2, IARS2, TLR4, OXA1L, CD58, NRIP1, LDHD, TCEAL4, ST6GALNAC2, TM9SF3, NT5DC2, CCNB1, MAP4K4, PCCB, SLC7A5, BNIP3L, TRIB3, CSK, FBXL12, LSM5, PLK2, EDN1, IDH1, ODR4,
WDR47, LCP2

Set: CRCGN009_HEPG2_24H:G08
9-ethyl-9h-carbazol-3-amine hydrochloride 20.0 um perturbation at 24 h in HEPG2 (Carcinogenome)
